ADAM19
Homo sapiens, Harmonizome dataset LINCS L1000 CMAP CRISPR Knockout Consensus Signatures

ADAM metallopeptidase domain 19. This gene encodes a member of the ADAM (a disintegrin and metalloprotease domain) family. Members of this family are membrane-anchored proteins structurally related to snake venom disintegrins and have been implicated in a variety of biological processes involving cell-cell and cell-matrix interactions, including fertilization, muscle development, and neurogenesis. This member is a type I transmembrane protein and serves as a marker for dendritic cell differentiation. It has been demonstrated to be an active metalloproteinase, which may be involved in normal physiological processes such as cell migration, cell adhesion, cell-cell and cell-matrix interactions, and signal transduction. It is proposed to play a role in pathological processes, such as cancer, inflammatory diseases, renal diseases, and Alzheimer's disease. [provided by RefSeq, May 2013] (NCBI Entrez Gene Database, 8728)

Link: https://ncbi.nlm.nih.gov/gene/8728
Set type: gene perturbation
Association: gene-gene associations by differential expression of gene A following perturbation of gene B
Measurement: gene expression by L1000 assay

Increased expression (249):
MT1E, MT1H, MAGEA3, MT1G, AKAP12, MT1HL1, MT1X, MT2A, MT1F, CFD, ROBO1, IFI27, GPM6B, SRPX, TUBB2A, RGS4, FCGBP, STK10, IGFBP2, PEG3, MDK, CAV1, ISG15, ADD3, TMT1A,
NID1, TIMM22, DMD, HSPB1, SRGN, HERC5, MAGEA12, LRRC17, PITX3, ERAP2, PIR, TFPI, SHCBP1, NR2F2, TWIST1, SFRP1, IFITM1, BCHE, SERPINB2, LOXL2, OLFM4, GUCY2C, CDH2, DAXX, AK4,
LGALS13, COL5A2, RCAN1, RELN, TUBB2B, PRAME, HEY1, SMC1A, MARCKS, MMD, RNF167, CNN3, LAMA4, CRABP2, EMP3, ARID4A, IFIT3, DDX11, TNFSF10, BCAT1, ADORA2B, C7, DIRAS3, PRKAR2B, CRELD2,
SLC16A1, PFKFB3, MEIS2, AQP9, TRIB2, CYP1A1, EIF5A, FKBP1B, TMC5, CRABP1, LYVE1, MX2, MECOM, PDZD2, XIC, BAMBI, CFI, PLAT, ADAM19, LCP1, PRSS12, SGCE, SNCA, GPR137B, EFEMP1,
PRKCA, TCN1, IFI16, BRCA1, DRC9, POGLUT2, GABRP, FAM171A1, HS2ST1, CYP4B1, COL1A2, OGN, SPARC, ASXL2, IFI44, AKT3, IFITM2, GATM, NSG1, GYPC, COLEC12, MXI1, FERMT2, AOC1, CSRP3,
IGF2BP3, IMPDH2, RARRES1, COL6A3, PTPRN2, CXCL8, PALMD, FXYD3, PTCH1, MBD1, ETV5, MT1M, FABP1, HSPA2, HSD11B2, ARHGAP6, KCNJ2, IGF2BP2, OASL, DLK1, S100A7, PI3, ERAP1, CNTN1, STXBP6,
MX1, UCHL1, ATP10B, PTPRZ1, KIFAP3, ANPEP, IFI6, EDNRB, MME, MCTP1, GRB7, CSRP1, B4GALT5, IFIT1, GMPR, OAS2, STOM, G0S2, SNAI2, CDC42EP4, SP100, C3AR1, PELI1, IFIT2, TMEM100,
ADIRF, SERHL2, PENK, PNMA1, OXTR, ANK2, EMILIN1, LARS1, ZC3H4, LGALS1, ALDH1A3, CHST7, DCXR, CCL5, SCAND1, MAGEA10, DEFA5, PDLIM4, AHCY, FGFR4, DHRS2, NGRN, PHLDA1, R3HDM2, CORO2B,
SNAPC1, CEP170, SERPINH1, MBOAT7, PUDP, DMBT1, TNNT1, ITIH5, FGFR1, RELB, S100B, NTS, RNASET2, GRAMD1C, FCGR3B, PTN, ZNF423, CXCL12, FAXDC2, FLNA, OLFML3, DPYD, GPRC5B, SOBP, PRPS2,
IFI35, PIK3CD, GNAI1, C14orf132, PHACTR1, SYBU, MUC5AC, ST6GAL1, GALNT6, PCYOX1L, LAMB1, TKTL1, RGL1, MCAM, DPEP1, HSPD1, ALDH9A1, C1orf115, CCL20, MMP1, CDC42SE1, MAGED2, ABI2, SLC35G2

Decreased expression (250):
MAP7 PERP TACSTD2 TPD52L1 QPCT GALNT3 CXCL9 PON3 MET CHI3L1 CNPY3 GPX3 GNAS SC5D CXCL11 ADO CD9 SLC38A1 PHACTR2 IMPA2 KDM5D MAP3K5 TSPAN13 RAB25 KRT7
SPINK2 GRIA2 YBX3 LIMCH1 SLCO4A1 HOPX SERPINI1 AZGP1 RETREG1 FIS1 AGT APLP2 IDO1 ESRP1 EIF1AY CXCL10 MYO6 SPINT2 ST14 HEBP2 ZDHHC11 KRT19 LDOC1 CTSZ CD55
NNMT FAM30A HSPB8 LRP5 EPCAM SPTSSA CD1E PPL CST1 HPN COX17 RHOD FZD5 SFN CLDN4 KRT16 CPB1 ZDHHC6 PLAAT3 ANOS1 GAL GSTT1 HOMER2 ACTC1 ETS2
NPY CXCL14 TMEM126B RCAN2 ST6GALNAC5 KRT8 CYB5R2 MAN2A1 BEX4 AGR2 CDK2AP1 ALDH3A2 RAD23B ART3 KCTD5 EGR2 ELN HACD1 AKR1C3 ZBED5 TSC22D1 MREG MUC5B ICA1 DNAJC12
AMIGO2 PHYH ATP5MG PRELID3B TXNDC9 AUTS2 KCNS3 CXADR KRT18 ME1 PAWR PGGHG CA2 SLC7A5 LGR4 RPS4Y1 PDZK1 LRP2 TFEC SLC1A1 NVL AP1M2 REXO2 TOX3 MYC
POLR2L SH3YL1 PTER PRSS8 EPS8L2 SMPDL3A RAP1GAP2 TRMT11 ITGAE HTATIP2 CD52 UBL3 MALL SOX11 GALNT7 CXCL13 SHTN1 PHLDA2 CD46 LUM CST6 ADGRF5 AMD1 SLC27A2 S100A10
MAPK6 SFTPA2 SMPDL3B DYNLL1 CCNE2 DEPTOR MBL2 PLPP2 ADAM28 MOCOS CYB5A LRRC15 GTF2A2 STK26 SIK1 RGCC INHBA ITGBL1 CKS2 CTSV RUFY3 CREG1 DNM1L PFDN4 MICU2
DUSP10 PTS CADM1 COL4A3 TIMP3 CBFA2T3 GUCY1A1 COXFA4 DSP UBA5 ARPP19 LSM5 TGM2 PTP4A1 DSTN MORC4 SKIC2 PLA2G4C PLXNC1 GLRX ST18 OAZ3 SCARB2 CRISP3 CYP4F11
KCNE4 HPCAL1 S100A8 DKFZP586I1420 C1orf116 F5 MED21 AK1 PSMA6 SEMA4D ANKRD10 LSR MMP7 SEPTIN10 SOWAHC DCLK1 CD2 TCF4 KCNN2 NFASC LAMP2 MFGE8 NAPA SLC33A1 TM4SF1
TPSAB1 SERPINB5 PON1 EGR1 SORBS2 GRB14 CPVL LTF BHMT2 RBM47 GRSF1 OR7E14P GALNT14 PEX7 NELL1 STRAP PMF1 FGD6 BTF3P11 BTBD3 PALLD EPHA2 CDA ESR1 ITGB6
